Organism: Homo sapiens
Source: Harmonizome dataset CM4AI KOLF21J CRISPRi Gene Perturbation Atlas
Set type: gene perturbation
Association: gene-gene perturbation associations by differential expression of gene A following perturbation of gene B
Measurement: gene expression by RNA-seq

Increased expression (308):
CFAP70, FOXA2, WNT3A, TM4SF4, PNMA5, ECEL1, RASSF10, ZBTB42, KCNJ9, SYCP3, LYVE1, NINJ2, ADAM33, UGT1A1, ADRB2, MAGEA4, LURAP1L, IL11RA, EGFLAM, GRHL3, SPOCK2, LRRD1, FGF20, PARP3, MAP3K7CL,
WDR87, MS4A4E, SLC26A1, ASB12, TUBB8, GABRA2, MYO1A, HLA-DPA1, PTCHD4, NWD2, NR4A3, ATAD3C, EMCN, CNDP1, MIXL1, BTBD19, SPDEF, FXYD2, NCCRP1, MUC22, LRRC66, TNFAIP3, THRSP, CXCL1, B3GALT2,
CD164L2, KHDC3L, SERPINA10, PSCA, TTLL8, MAGED4, DRGX, SPINK13, GALP, ABCC3, CIMAP2, KY, RAG1, FDXACB1, FKBP2, CAPN9, VN1R1, VN1R2, KRT86, FMOD, FOXN4, LMNTD1, PROX2, HAO2, ODAD1,
CCN3, DNAAF19, LITAFD, WASL-DT, MAP3K4-AS1, CIMIP3, SPMIP3, H2BC26, NPIPB2, TERB1, DNAI3, CFAP100, MYL11, PIRT, ASB2, SPATA20, KCNAB1, CYP3A7, FAM43B, ERVFRD-1, CFAP99, PVRIG, LBHD1, ERAS, OVGP1,
KLHL34, CFHR5, PLEKHG4, GZMM, ARHGEF38, C1QL4, BST1, SPATC1, REP15, ZNF705D, F3, GATA6, ASIC3, WNT9B, STARD6, RBM46, CLDN23, EXOC3L4, ENPP6, RSPH10B2, DOCK10, CLEC4G, CPZ, MAB21L1, FAM209B,
C22orf42, BAHCC1, TMEM139, GNG8, ZCCHC12, FCN1, TTC16, BMPER, MDGA1, FSHR, LRRC19, PTGDR, DCAF12L1, TCP11X2, SERINC5, NLRC3, OR56A4, NUTM1, SHOX2, CCL25, PKHD1L1, HSPA1L, CDHR5, PCDHGA8, ZNF540,
NPPA, CAMK2B, CAMK2A, ADAM8, SLC52A1, APOD, STAB2, TBC1D26, STMND1, ANKRD62, ALDH3A1, NOTCH4, TTC34, GFY, NAT2, ADAM29, GPR150, TNMD, PCDHAC1, LMX1B, TMEM255A, CCDC178, TMEM88, LY6G6C, DMRTB1,
NRG2, TRHR, MOS, CCNO, KLC3, CMTM1, TMEM86B, C4orf33, SPEF1, PATE2, DEFB134, BEAN1, CALR3, EPHA5, HK3, RASA4, GDPD3, GDPD4, TRAM1L1, ZBED6, CHAD, CASZ1, ODAD3, MASP2, HLA-DRB1,
CYP46A1, FRZB, TSPAN7, ZNF526, KRABD5, RAB10, PRDX5, DEUP1, CALHM6, PACRG, DCLK3, MEGF10-DT, SERPINE3, RBP5, ADGRB1, VWA5B1, SYNM, CDC42EP1, GAPDH, TWF2, RPA3, HSD17B11, MIX23, USP1, ATP5ME,
GNL3, POLN, INTS15, SNX6, ABHD17B, SVBP, RIMKLB, SLC33A2, ZNF721, ACTRT3, POT1, GSKIP, ZBTB22, STARD8, CHSY1, NOS2, TP53I3, PPFIBP1, CASTOR2, ABRAXAS1, CLK4, PTGES3L, IFT25, KANSL1, GMPPA,
CENPM, MTMR7, PPP4R4, RPL7A, ZNF740, SCN5A, CIT, DYNLT1, ZFP64, MSANTD3, MAGEE1, HIVEP1, ZNF780B, PPP3CA, MAP3K9, PGAM5, CEP170, DYRK2, SPEN, UCKL1, ZNF225, COPB1, HEXD, FRMD5, AXL,
PSMA6, VDAC1, TSG101, PGM2L1, TCHP, ZFYVE1, TKT, COL4A1, UTP11, AMOTL1, RPL35A, TTYH2, VGLL4, SUPT7L, ZNF775, MRPS34, GJC1, UBR4, KIAA1328, RAPGEF6, PWWP2A, HNRNPH2, BORCS8, PF4, OTUD7B,
CFL2, SYT11, ADCY8, PCLAF, FEM1A, L3MBTL4, GABARAPL2, STX3

Decreased expression (162):
SMIM1, USP21, ASNS, ZNF284, PAPLN, GABRD, ATG9B, TMEM187, ACE, MKX, NACAD, PDE6G, MAMSTR, CXCR2, GUCA1B, FABP6, WDR72, BTBD18, ELL3, GRM2, ATP2A1, ZNF774, CRYGS, NPIPA7, ZNF324,
LCP1, NUTM2E, TULP2, SLC24A4, RNPEPL1, H4C12, CLEC4A, BBS12, ZPBP, PMP22, PAPOLB, KCNA3, SP140L, FLT3LG, EPOP, EVI2A, CNTD1, MEX3B, FPGT, C2CD4C, PCDHA5, GLYCTK, HCN2, DRC3, ECT2L,
TAFAZZIN, MTSS1, RARA, SCN4A, DMGDH, SLC2A14, LINS1, TGFBRAP1, RTN4RL2, GNA13, SNAI3, IGFBP6, GPLD1, TMEM185B, ADAMTS1, PLEKHA4, ASAP3, FHOD3, MEGF11, GARS1, SECISBP2, NPRL2, SACK1E, SYNJ1, SYN1,
CCDC141, SORBS2, AADAT, ZNF224, PHF11, ANKRD33B, ROBO2, PTCD3, OLFML3, TAGLN3, GMDS, NSA2, WTAP, SENP7, CADM3, TJP3, HSD17B3, IGSF9B, GET3, ELOVL2, PNPLA5, MGLL, ADAM15, FIGNL2, FMO5,
FAAP24, MITF, COLEC11, KCNC1, MBD6, SMAD9, ING3, DPF2, HERC1, MCTP1, RBMS2, DNAJA4, NRSN2, FGFR3, SLC4A5, KDF1, DLG5, C4orf36, ATF7IP2, CNTNAP1, SWSAP1, MMP21, CSRP1, PARVB, ADIPOR1,
IER3, MACF1, TPM1, MFSD6, NRP1, PTBP3, KTI12, TMEM164, UIMC1, CDC14B, CAP1, UBE2Q1, ZNF605, NARF, STXBP5L, CCDC3, GFM2, KCNMB3, COA1, ELAPOR2, TIMM10B, CERS6, UNC50, SORCS2, ZNF574,
PIPOX, DLG4, ATAD2, SMAD1, CREBRF, MMP2, ZNF609, ATP23, CREB3, PPP1R8, NDUFAF7, SLITRK4

Gene list: CRKL
v-crk avian sarcoma virus CT10 oncogene homolog-like. This gene encodes a protein kinase containing SH2 and SH3 (src homology) domains which has been shown to activate the RAS and JUN kinase signaling pathways and transform fibroblasts in a RAS-dependent fashion. It is a substrate of the BCR-ABL tyrosine kinase, plays a role in fibroblast transformation by BCR-ABL, and may be oncogenic.[provided by RefSeq, Jan 2009] (NCBI Entrez Gene Database, 1399)
